# FASN

Organism: Homo sapiens
Source: Harmonizome dataset LINCS L1000 CMAP CRISPR Knockout Consensus Signatures
Set type: gene perturbation
Association: gene-gene associations by differential expression of gene A following perturbation of gene B
Measurement: gene expression by L1000 assay

fatty acid synthase. The enzyme encoded by this gene is a multifunctional protein. Its main function is to catalyze the synthesis of palmitate from acetyl-CoA and malonyl-CoA, in the presence of NADPH, into long-chain saturated fatty acids. In some cancer cell lines, this protein has been found to be fused with estrogen receptor-alpha (ER-alpha), in which the N-terminus of FAS is fused in-frame with the C-terminus of ER-alpha. [provided by RefSeq, Jul 2008] (NCBI Entrez Gene Database, 2194)

Increased expression (250):
HSPB1 HSPA1A ARID4A CHAC1 DLK1 AMIGO2 GPX3 ATF3 SCG5 HSPB8 MDK ASNS EIF5A KRT18 TM4SF1 CST3 FRZB SPR DUSP1 CILP GULP1 CD36 RAMP1 TGFBI RHOB
DYNLL1 CA2 RARRES2 MBNL2 SH3BGRL3 KRT19 DHRS2 CITED2 KRT8 BID JUNB SLC38A2 FABP4 TPD52L1 NMU LYPD1 IER5 TSPAN13 PFKL TMBIM1 MLLT11 MMP19 UPP1 MT1G SST
MT1E CDCA4 S100A14 NPTX2 WTAP TSC22D1 H2BC12 INSIG1 CRIP2 S100A11 SFPQ TAGLN2 NPIPB3 VPS72 CCK HSD17B2 COQ8A CHIC2 IL1R1 GALNT6 DPYSL2 TGFB1 COMT THBS1 THBS2
SKIC8 CARHSP1 POLDIP2 CALR APOA1 TXNDC9 HTRA1 CDC20 SLN DKK1 ACKR3 PPP1CA LBH CALML5 APBB2 MT1H CXCL2 SLC2A6 EGR3 RGS2 REG1A UFD1 ID3 IFI6 UGP2
PDIA3 PID1 FN1 AMBP CLIC5 CDC42 MT1F APOB H1-10 SERPINA1 ATP6V0D1 RHOD ITGA5 DSP THBS4 ATP6V0B HIRA BANF1 SRPX PCSK6 HAPLN1 ACSS3 MYRF DYRK3 MGMT
FOSB AGR2 CASP4 FLNA DKK3 KLK8 PLA2G2A TXNIP PHGDH TTR TFPI2 ETFA TMEM100 SYNPO MT1HL1 FILIP1L PKP1 TADA2A TXNL1 IL1R2 ADGRG2 FMOD MSMO1 AOPEP GLRX
CCL2 ALB LPIN1 CORO1B CRCT1 ARPC1A ANO1 ARF3 GSTO1 FHL1 DNAJB1 NSG1 PDLIM2 SMPX PDGFA MCL1 POLR2D AP1S1 PDGFC GCH1 MX1 CD99 DPT ELF1 ERP44
ZFPM2 ALDOA PRSS3 CST6 AP2S1 BTG3 PLIN2 AQP9 CPE PSMA6 TSC22D3 GLRX2 CSRP1 CLEC11A ADH1B EFNA1 PSMB2 ARPC4 SHMT2 PCBP1 MAP3K7CL XIC KLK5 EEF1A2 CDC42SE1
CSTB SMYD2 MT1M ARPC5 CHGA CCNE2 EFNB2 ITIH3 DHCR7 UGT2B15 GRN OPN3 SERPIND1 SLC38A1 CENPU CNIH4 TMEM50B VAMP5 EMP1 PHLDA3 MGP P4HA2 C7 UGT2B17 NR1D2
RNPEP SRPX2 PPP4C FGG FOXA2 VGLL4 KLK6 FEZ2 NEDD4 TPBG PDLIM4 G3BP1 LAGE3 RGS4 PHF11 MFAP4 MAP7D1 AADAC ZNF721 KLF10 PEA15 GUSBP3 SRD5A1 CLPX TMT1A

Decreased expression (250):
BAMBI, XPO7, TIMM22, RPS4Y1, MMP12, PROM1, AQP3, ZNF395, ADO, MARCKS, PIP, POSTN, SLC39A6, TARBP1, KCNJ15, NKG7, ARHGEF10, CD8A, OLFM4, KBTBD11, KRT23, SOCS2, RAI14, SLC44A4, LTF,
FCGBP, NTS, NTRK2, CSGALNACT1, AKAP1, CA12, TKTL1, LAMC1, CCL18, MFHAS1, ASRGL1, PTGER4, SLC27A2, DDX3Y, MAP7, CYP1B1, CDH3, NRIP3, GATM, SLC22A4, SNHG14, LPP, TACSTD2, TGFBR3, CARMIL1,
CSNK1E, SLC47A1, ZBTB18, PTPRD, CTBP2, LIMA1, SERPINE2, MYB, UBE2J1, SCGB1A1, CCNF, SLC4A4, RUNX3, DZIP1, LCP1, CXCL9, DIPK1A, DDX21, SLA, BBOF1, MLEC, AKT3, ENTPD4, PHACTR1, NKX3-1,
GZMH, TCTA, TMC5, TOX3, ARHGAP32, CSPP1, KCND3, TNKS, CYB561, B4GALT5, PPM1H, CLCN3, DZANK1, MID1, SLC3A1, HACD3, RCAN1, SLC2A5, SIPA1L1, USP7, MCAM, CXCL13, SERPINB3, MICAL2, VLDLR,
S100A6, KDM5D, TAGLN, HNMT, PHC1, OPA1, GAPDH, TNFRSF10B, CLK4, NPDC1, JAG2, MLLT3, ERG, MCTP1, RARRES1, KRT81, UPK1B, PNMA8A, TTC38, BBOX1, FOXC1, AMACR, CXCR4, CCR1, GABRP,
LRP4, PLPP2, NME5, PBX3, TNFSF10, OGG1, FMO1, MCTP2, CKAP4, NPR3, CLGN, CES1, PODXL, MAPK9, CALCA, ADCY9, SLCO4C1, PDE8B, YBX3, VCL, MMP7, PLXNC1, AKAP8L, RUBCNL, PDZD8,
PEG10, CACNA1D, PLCB4, TESMIN, MED13, IL12RB2, BASP1, HIP1, EHD3, GPM6A, DZIP3, KAT7, ARFIP2, COL5A1, SERPINI1, KLRK1, LRRC59, CCN3, PTPRO, HLA-DRA, RFX5, FAIM, SEL1L3, FXYD2, TRPM4,
AVIL, ADM, CYP2B6, MAGED2, GNL3, COX16, NR2F1, KRT13, FSD1, TPCN1, CYP26B1, ACE2, GZMB, MAGEF1, CHST1, EPB41L1, IRAK3, MS4A3, SLC6A8, CD58, KCNN2, CEACAM5, EIF4G3, ST6GAL1, SLC25A12,
CD74, KCNJ2, NISCH, WIPI1, GZMA, PNMA1, SLC7A1, LRP2, MACIR, VWA8, CTDSPL, CNTN1, LAT2, TPM2, ANKRD10, MS4A1, PDE4B, SIX2, NDRG3, SEC14L1, TFF3, LRRFIP1, TENM1, PARM1, IFITM1,
HOXC6, PPP1R16B, ADAMDEC1, SATB2, SNX1, TMCC1, TMEM158, NOP53, PECR, IL21R, CALML4, KIF13B, MEST, TNC, WDR45B, ASCL1, USP9Y, CEACAM1, SLC6A6, SREBF1, ADH7, MTMR4, IRAG2, CELSR1, AGTR1

Link: https://ncbi.nlm.nih.gov/gene/2194
